Organism: Homo sapiens
Source: Harmonizome dataset Carcinogenome Chemical Perturbation Carcinogenicity Signatures
Set type: small molecule perturbation
Association: gene-small molecule perturbation associations by differential expression of gene following small molecule perturbation
Measurement: gene expression by L1000 assay

Increased expression (23):
- RELB (RELB proto-oncogene, NF-kB subunit)
- GLOD4 (glyoxalase domain containing 4)
- LAGE3 (L antigen family member 3)
- PLCB3 (phospholipase C beta 3)
- ABCC5 (ATP binding cassette subfamily C member 5)
- WIF1 (Wnt inhibitory factor 1)
- TIMM22 (translocase of inner mitochondrial membrane 22)
- COMP (cartilage oligomeric matrix protein)
- SNAP91 (synaptosome associated protein 91)
- VBP1 (VHL binding protein 1)
- CCNA1 (cyclin A1)
- CLPTM1 (CLPTM1 regulator of GABA type A receptor forward trafficking)
- PPM1D (protein phosphatase, Mg2+/Mn2+ dependent 1D)
- ACAN (aggrecan)
- AP1B1 (adaptor related protein complex 1 subunit beta 1)
- SAE1 (SUMO1 activating enzyme subunit 1)
- AGR2 (anterior gradient 2, protein disulphide isomerase family member)
- ZMPSTE24 (zinc metallopeptidase STE24)
- HLA-DRA (major histocompatibility complex, class II, DR alpha)
- SLC10A3 (solute carrier family 10 member 3)
- DNMT3B (DNA methyltransferase 3 beta)
- RBBP7 (RB binding protein 7, chromatin remodeling factor)
- TFPT (TCF3 fusion partner)

Decreased expression (44):
- BAG3 (BAG cochaperone 3)
- OXA1L (OXA1L mitochondrial inner membrane insertase)
- HMG20B (high mobility group 20B)
- UFM1 (ubiquitin fold modifier 1)
- COG2 (component of oligomeric golgi complex 2)
- UBE3C (ubiquitin protein ligase E3C)
- AKR7A2 (aldo-keto reductase family 7 member A2)
- ANXA2 (annexin A2)
- ERC2 (ELKS/RAB6-interacting/CAST family member 2)
- PTK2 (protein tyrosine kinase 2)
- BCAR3 (BCAR3 adaptor protein, NSP family member)
- AKR7A3 (aldo-keto reductase family 7 member A3)
- HSPA1A (heat shock protein family A (Hsp70) member 1A)
- CAPN2 (calpain 2)
- NAA16 (N-alpha-acetyltransferase 16, NatA auxiliary subunit)
- THTPA (thiamine triphosphatase)
- MREG (melanoregulin)
- BBOX1 (gamma-butyrobetaine hydroxylase 1)
- RAB3A (RAB3A, member RAS oncogene family)
- DHX57 (DExH-box helicase 57)
- MAGEC2 (MAGE family member C2)
- DGKD (diacylglycerol kinase delta)
- COX7A2L (cytochrome c oxidase subunit 7A2 like)
- GTF2F2 (general transcription factor IIF subunit 2)
- HSPBAP1 (HSPB1 associated protein 1)
- ZNF280D (zinc finger protein 280D)
- ACOT13 (acyl-CoA thioesterase 13)
- DACH1 (dachshund family transcription factor 1)
- EXT1 (exostosin glycosyltransferase 1)
- TINF2 (TERF1 interacting nuclear factor 2)
- MTRF1 (mitochondrial translation release factor 1)
- RNASE6 (ribonuclease A family member 6)
- ARHGEF10L (Rho guanine nucleotide exchange factor 10 like)
- GNPAT (glyceronephosphate O-acyltransferase)
- ITGAX (integrin subunit alpha X)
- MYOG (myogenin)
- SALL2 (spalt like transcription factor 2)
- CRABP2 (cellular retinoic acid binding protein 2)
- FZD2 (frizzled class receptor 2)
- FNDC3A (fibronectin type III domain containing 3A)
- ANG (angiogenin)
- MUC4 (mucin 4, cell surface associated)
- CACTIN (cactin, spliceosome C complex subunit)
- ALDH7A1 (aldehyde dehydrogenase 7 family member A1)

Gene list: CRCGN015_MCF10A.TP53.M_24H:E08
methenamine 33.49 um perturbation at 24 h in MCF10A.TP53.M (Carcinogenome)
